# OVOL2

Organism: Homo sapiens
Source: Harmonizome dataset CM4AI KOLF21J CRISPRi Gene Perturbation Atlas
Set type: gene perturbation
Association: gene-gene perturbation associations by differential expression of gene A following perturbation of gene B
Measurement: gene expression by RNA-seq

ovo-like zinc finger 2.  (NCBI Entrez Gene Database, 58495)

Increased expression (244):
UPK3A, UGT1A8, GLUD2, MILR1, ZNF467, TMEM151A, PCDHGB3, SPDYE4, OR10A3, VSTM2A, SULT1A4, TNFRSF6B, NANOS3, PLIN1, CD274, CD6, PDE6C, MAP3K7CL, VTN, WDR87, COLEC10, GNLY, CD14, OR52A5, OLFM4,
SLC30A4, TSHZ1, CLEC14A, KLLN, CHRNB3, HAND1, PRDM1, KIAA1755, STAP1, NR4A3, TECTB, TAS2R13, NPIPA8, COPZ2, ASPA, ANKRD34A, FAM221B, TMEM217, CRH, CRX, HEPACAM2, FABP12, CX3CR1, C8orf74, PCDHGA12,
TMPRSS11A, SPATA31H1, GPR33, MGAM, TRPC7, SPEM1, FAM220A, OR6F1, IQCF3, WNT16, GATA6, MROH5, SCEL, CCER2, GBP4, CIMIP2C, CCDC194, OR52P1, H2AC19, GARIN6, DEFB131B, CFAP97D1, CPHXL2, RAB6D, DERPC,
ZAR1L, ALG10B, VIT, LTBP2, PCDHB10, FOXD1, FOXD2, ACTL10, FPR1, TAS2R3, HNF4A, SRL, CLDN9, MAGEB1, THPO, BARX2, TACR2, GJD4, RASAL3, NHLRC4, ZNF575, NPIPB9, OR2AT4, ULBP1, GOLGA6L4,
TMPRSS11B, AMER3, FNDC8, KCNK7, CT55, CTAGE15, THTPA, C11orf97, CYP2C18, CXCR4, CXCR5, TFAP2A, PCDHGB2, ACKR1, LPAR5, KMO, NTSR2, SCGB1A1, PKDREJ, HSF5, TBPL2, BMX, PKHD1L1, NOX1, SCNN1B,
CDH17, IDI2, TMPPE, MOS, CSF1R, FAIM2, CPN2, SMPD1, TAPBPL, C8B, GOLGA6C, NPFFR1, HKDC1, CPA5, COX6A2, FAM209A, IL1A, FBXO47, MDGA1, GJC2, KCTD4, TMEM45B, STOML3, AHSG, GPRC5A,
TRHR, TGM7, OR6B1, SLX1A, ANGPTL6, SDSL, PF4V1, ANXA8, HEPACAM, VPREB3, CYP2W1, PITX3, TICAM1, NLRP8, CHRDL2, LAMP3, POPDC2, GGN, IFIH1, TTPA, SLC28A1, FRAT1, SPINK2, ITGA10, AQP3,
PTOV1, WNT3A, ARID4B, IKBIP, OPN3, PROM2, FERMT1, COX10, NCAM1, RECQL5, NCAM2, TUT4, TMED1, AATF, SANBR, UBR1, TAOK1, B3GNT8, KHK, NUP50, CNPY3, NABP2, HELZ, NOD2, BTLA,
CPT1B, ACP7, ADRA1D, LHX6, ASB18, CD53, COX15, NPTN, CDC5L, NOB1, PPP6C, ATRAID, UPF3B, RRN3, ILF3, GON4L, CIP2A, SORBS2, MAP1B, ZNF627, ACADVL, AHNAK2, MRPS21, TRIP6, TRNAU1AP,
ALKBH1, SLC25A16, USP15, PTCD2, ABL1, DLGAP4, RFFL, MICOS10, CABLES1, ZYX, SNTA1, MAN2C1, SOCS5, KCNT2, ZNF587B, CCDC60, TCEAL8, ABI2, HNRNPLL

Decreased expression (120):
- FERMT3 (FERM domain containing kindlin 3)
- GABRA4 (gamma-aminobutyric acid type A receptor subunit alpha4)
- CD177 (CD177 molecule)
- CARMIL2 (capping protein regulator and myosin 1 linker 2)
- BMF (Bcl2 modifying factor)
- SAMD7 (sterile alpha motif domain containing 7)
- FHIP2B (FHF complex subunit HOOK interacting protein 2B)
- SLC22A31 (solute carrier family 22 member 31)
- TMEM132D (transmembrane protein 132D)
- TSPAN16 (tetraspanin 16)
- KCNK15 (potassium two pore domain channel subfamily K member 15)
- GADL1 (GAD like acidic amino acid decarboxylase 1)
- ALPK2 (alpha kinase 2)
- MLC1 (modulator of VRAC current 1)
- ATP1A4 (ATPase Na+/K+ transporting subunit alpha 4)
- B3GNT3 (UDP-GlcNAc:betaGal beta-1,3-N-acetylglucosaminyltransferase 3)
- CSNK2A3 (casein kinase 2 alpha 3)
- ZNHIT2 (zinc finger HIT-type containing 2)
- HTR3E (5-hydroxytryptamine receptor 3E)
- PRR22 (proline rich 22)
- GMFG (glia maturation factor gamma)
- TNFSF13B (TNF superfamily member 13b)
- KYNU (kynureninase)
- PSCA (prostate stem cell antigen)
- TMEM233 (transmembrane protein 233)
- VCX3B (variable charge X-linked 3B)
- KCNU1 (potassium calcium-activated channel subfamily U member 1)
- HRH4 (histamine receptor H4)
- MOGAT3 (monoacylglycerol O-acyltransferase 3)
- TTLL2 (tubulin tyrosine ligase like 2)
- IZUMO4 (IZUMO family member 4)
- NAPSA (napsin A aspartic peptidase)
- SVOP (SV2 related protein)
- CFAP65 (cilia and flagella associated protein 65)
- PHF24 (PHD finger protein 24)
- MYH7B (myosin heavy chain 7B)
- EPCIP (exosomal polycystin 1 interacting protein)
- ERFE (erythroferrone)
- UPK1A (uroplakin 1A)
- GSDMA (gasdermin A)
- RGCC (regulator of cell cycle)
- CLIC2 (CLIC family member 2)
- CDH12 (cadherin 12)
- OPRM1 (opioid receptor mu 1)
- PNLIPRP2 (pancreatic lipase related protein 2 (gene/pseudogene))
- FAM3D (FAM3 metabolism regulating signaling molecule D)
- HOOK1 (hook microtubule tethering protein 1)
- GAL (galanin and GMAP prepropeptide)
- LPAR1 (lysophosphatidic acid receptor 1)
- ZNF630 (zinc finger protein 630)
- RASGRP4 (RAS guanyl releasing protein 4)
- SLC2A9 (solute carrier family 2 member 9)
- PNCK (pregnancy up-regulated nonubiquitous CaM kinase)
- SNCG (synuclein gamma)
- CADPS (calcium dependent secretion activator)
- DEF6 (DEF6 guanine nucleotide exchange factor)
- ONECUT2 (one cut homeobox 2)
- CMTR1 (cap methyltransferase 1)
- PTBP3 (polypyrimidine tract binding protein 3)
- AFF1 (ALF transcription elongation factor 1)
- GNG10 (G protein subunit gamma 10)
- SSH1 (slingshot protein phosphatase 1)
- SLC36A4 (solute carrier family 36 member 4)
- TBX19 (T-box transcription factor 19)
- BATF3 (basic leucine zipper ATF-like transcription factor 3)
- FBXO10 (F-box protein 10)
- NBEAL1 (neurobeachin like 1)
- CASC3 (CASC3 exon junction complex subunit)
- ST8SIA2 (ST8 alpha-N-acetyl-neuraminide alpha-2,8-sialyltransferase 2)
- SNX5 (sorting nexin 5)
- COX19 (cytochrome c oxidase assembly factor COX19)
- LSM3 (LSM3 homolog, U6 small nuclear RNA and mRNA degradation associated)
- EMX1 (empty spiracles homeobox 1)
- TRMT10C (tRNA methyltransferase 10C, mitochondrial RNase P subunit)
- TP73 (tumor protein p73)
- CD38 (CD38 molecule)
- PCDH17 (protocadherin 17)
- GLIS1 (GLIS family zinc finger 1)
- MADCAM1 (mucosal vascular addressin cell adhesion molecule 1)
- EFTUD2 (elongation factor Tu GTP binding domain containing 2)
- GTF2A2 (general transcription factor IIA subunit 2)
- NLRP1 (NLR family pyrin domain containing 1)
- BDP1 (BDP1 general transcription factor IIIB subunit)
- XPC (XPC complex subunit, DNA damage recognition and repair factor)
- PEX10 (peroxisomal biogenesis factor 10)
- GNL2 (G protein nucleolar 2)
- TRIM36 (tripartite motif containing 36)
- CHST4 (carbohydrate sulfotransferase 4)
- NPIPA5 (nuclear pore complex interacting protein family member A5)
- KDM6B (lysine demethylase 6B)
- SOX21 (SRY-box transcription factor 21)
- APOBEC2 (apolipoprotein B mRNA editing enzyme catalytic subunit 2)
- IGFBP3 (insulin like growth factor binding protein 3)
- LHCGR (luteinizing hormone/choriogonadotropin receptor)
- PATL2 (PAT1 homolog 2)
- ENPP3 (ectonucleotide pyrophosphatase/phosphodiesterase 3)
- INSYN2B (inhibitory synaptic factor family member 2B)
- C9orf43 (chromosome 9 open reading frame 43)
- CERT1 (ceramide transporter 1)
- PREB (prolactin regulatory element binding)
- TKT (transketolase)
- PCMTD1 (protein-L-isoaspartate (D-aspartate) O-methyltransferase domain containing 1)
- NUCLEOLIN (nucleolin multifunctional protein)
- HERC3 (HECT and RLD domain containing E3 ubiquitin protein ligase 3)
- PXK (PX domain containing serine/threonine kinase like)
- FAM20C (FAM20C golgi associated secretory pathway kinase)
- RNF7 (ring finger protein 7)
- SRP19 (signal recognition particle 19)
- PTPRU (protein tyrosine phosphatase receptor type U)
- ACRV1 (acrosomal vesicle protein 1)
- GABPA (GA binding protein transcription factor subunit alpha)
- SMAP1 (small ArfGAP 1)
- KRTCAP2 (keratinocyte associated protein 2)
- PARP8 (poly(ADP-ribose) polymerase family member 8)
- CCN2 (cellular communication network factor 2)
- CDA (cytidine deaminase)
- GPRC5C (G protein-coupled receptor class C group 5 member C)
- KCNAB2 (potassium voltage-gated channel subfamily A regulatory beta subunit 2)
- ALPK1 (alpha kinase 1)
- ANO6 (anoctamin 6)
